SRF KO MOUSE GSE7412 CREEDSID GENE 1238 UP
Mus musculus (genes given as human orthologs), ChEA3 benchmark signatures

Content: genes that go up after a single transcription factor is knocked out, knocked down or overexpressed (GEO study)

Genes (281):
ABLIM1, ADD3, AKR1A1, ANKFY1, AP3D1, ARFGAP2, ARFIP2, ARHGEF18, ARL3, ARL8A, ARPC5L, ATP5F1A, ATP5MC3, ATP5PD, ATP6V0E1, AURKC, B2M, B3GNT5, BCAR3, BCCIP, BCL10, BCL11A, BLVRB, BTG1, CAMP,
CAMTA2, CAPZA1, CARD10, CCM2, CCR6, CCT3, CCT5, CCZ1, CD200, CD52, CD53, CD72, CDK5RAP1, CHMP7, CLIC1, CLK1, CLPTM1L, CNOT1, CNR2, CNTD1, COPA, COX4I1, COX5A, COX6B1, CR2,
CSDE1, CST3, CTSH, CTSS, CYB5A, CYBA, CYC1, CYCS, CYSRT1, DAD1, DENND5A, DGKZ, DIP2B, DMAC1, DNAJB11, EDARADD, EEF1A1, EGLN2, EIF3G, EIF3I, EMG1, EPHX1, EPS8L1, ERO1A, ETNK1,
EZR, FAM193B, FAM32A, FAM50A, FANCL, FAU, FBXL20, FCRL1, FERMT3, FLNB, GALNT11, GBP3, GGA2, GMFG, GMNN, GPS1, GUCD1, H2AZ2, H3-3A, HARS1, HDAC1, HELZ2, HHEX, HMGN1, HNRNPUL1,
IAH1, ID3, IFNAR1, IL16, IL2RG, IMPDH2, IPO11, JCHAIN, KBTBD2, LAD1, LCK, LCP1, LDHA, LGALS3, LIMD2, LPXN, MDH1, MDH2, MICAL1, MICOS10, MKNK2, MMADHC, MRPL22, MRPL23, MRPL41,
MRPS16, MS4A1, MTARC2, MTM1, MTMR3, MYO9B, NACA, NDUFA1, NDUFA3, NDUFA8, NDUFB9, NDUFC2, NDUFS6, NDUFS7, NFKBIA, NME2, NOP10, NRP2, NTMT1, NUP210, OAZ1, OSTC, PARD3B, PDCD4, PHF5A,
PIGF, PIGQ, PISD, PLCG2, PLEKHG2, PNP, POLDIP3, POLR1H, POLR2B, POLR2F, POLR2G, POMGNT1, POU2AF1, PPIA, PPIB, PPM1M, PPP1CA, PPP2R1A, PRELID1, PRPSAP1, PSMA3, PSMB3, PSMB4, PSMC2, PSME2,
PSMG3, PTP4A2, PTPRC, PTPRCAP, PXK, R3HDM1, RAC2, RAN, RASA3, RBM43, RFX5, RGS2, RHBDF1, RNF44, RNMT, ROMO1, RP9, RPA1, RPIA, RPL10, RPL10A, RPL13A, RPL14, RPL17, RPL19,
RPL23A, RPL24, RPL27, RPL3, RPL34, RPL35, RPL35A, RPL36A, RPL36AL, RPL39, RPL41, RPL7, RPL9, RPN1, RPS14, RPS15A, RPS18, RPS21, RPS24, RPS27A, RPS29, RPS7, RPS9, RTCA, S100A16,
S100A8, S100A9, SASH3, SDF2, SDHA, SDHB, SEC24C, SELENOT, SELL, SEM1, SERP1, SESN1, SH3BGRL3, SHISA5, SKAP2, SLC25A3, SLC35B2, SMIM14, SNRNP25, SNRPA, SNRPE, SNRPG, SORL1, SPCS1, SRP14,
ST6GAL1, STAP1, SUMO2, SUN2, SWAP70, TEC, TEP1, TFAM, TIA1, TIMM10, TIMM23, TIPIN, TMEM234, TMSB10, TNIP1, TOP1, TOR4A, TPT1, TRAF3, TRAPPC3, TRIM33, TRPC4AP, UBE2J2, UQCRC2, VPS28,
VTI1B, WASF2, XIST, ZAP70, ZCCHC7, ZNF318
